LJP006 MCF10A 24H-mitoxantrone-1.11
Homo sapiens, Enrichr library LINCS L1000 Chem Pert

Set type: genes differentially expressed after treatment with a drug or compound
Resource: https://clue.io/

Up-regulated or higher (94):
ACKR3, ACTA2, ANGPTL2, APOD, ARMCX2, ATF3, ATP2B1, BHLHE41, CADM1, CD74, CD9, CDKN1A, CES1, CFB, CREB1, CYB5R2, DCN, DDB2, DEFB1, ERBB4, F13A1, FABP4, FAM117A, FEZ1, FHL1,
FOLR1, G0S2, GAA, GDF15, GNAI1, GPX3, GSTM3, H1-2, H2AC6, H2BC12, HBB, HCAR3, HDAC9, HLA-B, HLA-DQA1, IFI27, IFIT1, IFITM1, IGFBP3, IL1B, IL6, IRF9, IRS1, ISG15, JAM2,
KRT1, KRT14, KRT16, KRT17, KRT19, KRT6B, LAMP3, MX2, MXRA5, NCF2, NRCAM, OAS2, PAN2, PDGFRA, PECR, PEG10, PI3, PLPPR4, PTN, RBP4, RELN, RNASE1, RPL39L, SELENOP, SEMA3C,
SEPTIN6, SERPINB3, SESN1, SLC1A1, SPAG4, SPINK2, SPRR1B, STC1, SYNE3, TMEM45A, TRIM22, TTC39A, TUBB2A, VTCN1, WFDC2, XAF1, YPEL5, ZMAT3, ZNF331

Down-regulated or lower (96):
MKI67, CENPN, LBR, FOXM1, DEPDC1, EIF4EBP1, CDC6, ENO1, GINS2, FEN1, CDK1, CCNB1, KIF23, PCNA, FABP5, ATP6V1D, OLFM4, HMGB2, CCNB2, CACYBP, DBF4, MCM4, MELK, DCK, GTSE1,
TMPO, TMEM97, ANP32B, KIF11, CDCA3, CCNF, PHGDH, ANP32E, SPINK1, ASPM, UBE2S, NDC80, PRC1, CDC20, MCM6, RRM2, MCM2, AURKA, PCLAF, CENPU, BIRC5, TTK, CDCA8, TRIP13, CYCS,
MCM10, KIF20A, DLGAP5, MCM5, RACGAP1, RFC2, TPX2, CSE1L, KIF4A, PLK1, TOP2A, BUB1, CDKN3, GINS1, EIF5A, LMNB1, MAD2L1, H2AZ2, RRM1, LSM6, STMN1, DTL, NEK2, NUSAP1, CKS2,
CCNA2, PDSS1, MCAM, CENPF, H2AZ1, TYMS, HMMR, CENPM, PSPH, PTTG1, CENPA, SKP2, COTL1, POLE2, ZWINT, CKS1B, CEP55, UBE2C, EIF2S1, GAL, MCM3
